Fak-Inhibitor Bi 853520 Exerts GSE116117 1
Mus musculus, Enrichr library RNAseq Automatic GEO Signatures Mouse

Study: GSE116117
Set type: genes differentially expressed between conditions of a GEO RNA-seq study

Up-regulated or higher (250):
Ackr3, Actn1, Adgrf5, ADSS, Aif1l, Ajuba, Akap12, Als2cl, Amot, Amotl2, Ankrd1, Ankrd28, Anxa1, Anxa3, Apex1, Arhgap6, Arhgef18, Arhgef28, Asns, Asprv1, Axl, Bend4, Bsn, C1s1, C1s2,
Ca12, Ca13, Ca9, Cavin1, Ccdc68, Ccng2, Ccser2, Cdhr1, Cdk6, Cfap69, Cgn, Chrnb1, Cited2, Cldn12, Cmah, Cnst, Col4a1, Col4a2, Col8a1, Crim1, Csf3, Cth, Ctnnal1, Cxadr, Cxcl1,
Cxcl5, Cyp2c55, Dcbld2, Depdc7, Dipk1b, Dlg5, Dtwd1, Dusp4, Dusp5, Echdc3, Eml5, Emp1, Eno1b, Epb41l4a, Epb41l5, Ereg, Ero1a, Ets1, F2rl1, Fam107b, Far1, Fermt2, Flnb, Fosl1, G2e3,
Gfod1, Gjb3, GM10040, Gm13230, Gm14296, Gm6650, Gm7993, Gm8094, GM9864, Gpa33, Gpnmb, Gprc5a, Gys1, Hbegf, Hcar2, Hmga1, Hoxa2, Hsd17b7, Hsp90aa1, Hspa1b, Hspa9, Hspd1, Ier3, Igf2bp1, Igf2bp2,
Il33, Ilf3, Rif1, Ipo5, Ipo7, Iqcb1, Isg20, Itga3, Itga6, Itga7, Jmjd6, Kcnk2, Kctd10, Kif21a, Lima1, Lmo7, Lonp1, Maff, Mapt, Met, Mgat3, Micall2, Mix23, Morc4, Msh2,
Msln, Nadk2, Nectin2, Nek6, Ninl, Nipal1, Nipsnap1, Noct, Nopchap1, Npm1, Nptx1, Odc1, Oxsr1, Pabpc4, Paics, Pakap, Patj, Pawr, Pcolce, Pdk1, Pgk1, Pgm2, Phgdh, Phldb2, Pim2,
Pim3, Plau, Plod2, Plscr2, Podnl1, Podxl, Porcn, Ppm1l, Ppp1r13l, Prkci, Prkg2, Prok2, Proser2, Prps2, Psat1, Ptcd3, Pter, Ptges, Ptpn21, Pvr, Rab3gap1, Rbmx, Rdh5, Reep4, Retnlg,
Retreg1, Rhbdf1, Rhobtb3, Rnf24, RP23-220F20.2, RP24-78F23.1, Rph3al, Rtkn2, S100a8, S100a9, Samd4, Sc5d, Sccpdh, Schip1, Scrn1, Sdc4, Sema3e, Serpine1, Sgip1, Sgms2, Sh3bp4, Sh3bp5, Shb, Slc20a2, Slc25a13,
Slc25a37, Slc2a1, Slc2a3, Slc38a6, Slc39a13, Slc5a3, Slc7a1, Slco1a6, Snrpn, Acat2, Speer3, Srd5a1, St3gal1, St3gal6, Steap1, Steap2, Stfa2l1, Stk39, Ston1, Strbp, Suclg2, Swap70, Syde1, Syde2, Tacc2,
Tagap1, Tbc1d31, Tfap4, Tgfa, Tmem201, Tmt1b, Tnfrsf10b, Tpd52l1, Tpm1, Trim59, Ttc21b, Txnrd2, Ube2ql1, Ugdh, Usp43, Vma21, Wdr31, Wsb1, Wwc1, Wwc2, Xpo1, Zc2hc1a, Zfp57, Zfp575, Zfp697

Down-regulated or lower (250):
Apobec1 Zdhhc14 Itga10 Sash3 Tlr13 Btk Gns Steap3 Ly86 Ppfia4 Nsd1 AB124611 Rab32 Glul Pstpip2 Fgl2 Cd2 Cerk Atp8a1 Ak3 Trem2 Hgsnat Sirpa Fgd2 Arhgef10
Hebp1 Prkcb Irag2 Slfn5 Kctd12 Tifab Ccdc88b Mxd4 Cd302 H2-Ab1 C1qb AI607873 Nckap1l Bcl2a1b Tmt1a Dennd1c Tcn2 Arhgap25 Fcgr3 Ikzf1 Pirb Rab3il1 Dock11 Mpeg1 Wdfy4
Prex1 Tbcel Coro7 Rassf2 Ifi30 Cd3e Adap2 Gpr171 Ctsc Bin2 Lyn Nxpe5 Abcc3 Ccr1 Rnf150 Zc3h12d Akna Gas7 Arhgap9 Havcr2 Ccnd3 Lcp2 Abca1 Ms4a4b Ctss
Fyb1 P2ry6 Ms4a6d Dock10 Sectm1a Tle4 Tnfaip8l2 Tlr7 Pla2g15 Zap70 Camk1d Fli1 Map1a Fuca1 Batf Rab29 Ptprj Cd300ld3 Ccr5 Naaa Gm5431 Cd48 Emilin1 Psd3 Il16
Hexa Slamf6 Cotl1 Pik3ap1 Svep1 Klrk1 Maf Lmo2 Rasal3 Pltp Ap2a2 Cadm1 Kcnj10 Tyrobp Mafb Entpd1 Fermt3 Slc8a1 Gusb Themis2 Gm26992 Nfatc2 C1qc Rassf4 Btg2
Sh3tc1 Ms4a6c Inpp5d Ighm Lair1 Arhgap15 Cacna1d Arrb2 Gzmb Gng2 Csf2rb2 Gpr65 Nlrp1b Bscl2 Ugt1a7c Shtn1 Atg7 Tacc1 Tifa Grn Pianp Csf1r Cyba Rps6ka1 Gatm
Ikzf3 Slc16a7 Irak4 Arhgef3 Arap1 Rnf144b Marcks Jaml Colec12 Ptprc Klhl6 Mtus1 Man2b1 Crat Ptpn1 Arl11 Fcer1g Fyn Clec4a3 P2ry14 Marchf1 Mb21d2 Irf5 Ophn1 Pld4
Pik3cd Nacc2 Nrros Cndp2 Vsir C1qa Ucp2 Ncf4 Tlr9 Necap2 Prune2 Cebpa Ctsh Tlr8 Ncf1 Aif1 Unc93b1 Laptm5 Fcgr4 Lgmn Atp13a2 Agap2 Rcsd1 Septin1 Vav1
Ppm1h Pip4k2a Myo1f Apoe Cyp4v3 Evl Arhgap30 Was Il10ra Dock2 Phactr2 Nup210 Siglec1 Plcg2 Nrp1 Cybb B4galt6 Clec4a1 P2ry13 Ctsf Fcgr1 Cst7 Arhgap4 Abcd1 Rftn1
Cmklr1 Synj1 Gbgt1 C3ar1 Tent5a Anpep Naa60 Sh3bp2 Akap13 Ptpro GM14548 Fam78a Lyl1 Nfam1 H2-Ea Syk Tmem106a Abcg1 Adgre1 Sla Iqgap2 Pik3cg Il2rb Ms4a6b Sash1
